Organism: Homo sapiens
Source: Harmonizome dataset LINCS L1000 CMAP CRISPR Knockout Consensus Signatures
Set type: gene perturbation
Association: gene-gene associations by differential expression of gene A following perturbation of gene B
Measurement: gene expression by L1000 assay

Increased expression (249):
DLK1, RPS4Y1, AQP3, RTN2, MXRA7, IGFBP2, C1QB, SCGB2A1, CHI3L1, MAGEA3, LGR5, TGFBI, SLPI, CD9, CP, AGT, BIN1, NRCAM, ADI1, PKM, AK1, PUF60, FOLR1, KRT23, LIMCH1,
MUC16, TUBA4A, KRT7, PMP22, ACTC1, REEP1, NNMT, FCGBP, TPPP3, AMIGO2, PENK, GDF15, PRUNE2, VCAM1, MB, FRS2, CFB, ACTA1, SCGB1D2, GOLGA8A, TNNI2, PXDN, NCAM1, ALOX5AP, RNPS1,
TRIP6, GRIA2, ASS1, TNFRSF1A, NDRG2, CYP4B1, WT1, INHBA, RNASE1, KLHL41, MMP2, KRT17, PEG3, TMSB15A, VSIG4, CSRP1, WFS1, AMH, ACTG2, MPPED2, COL9A3, C1QA, AUTS2, TNNT1, NOTCH1,
JUP, ALOX5, CHGB, KLF5, ZIC1, H2AX, COL16A1, ECM1, FZD10, MSLN, KRAS, SNAI2, MAEA, SEMA4C, TMOD1, ZNF91, IL1R1, SLN, DIPK1A, PTN, CHP1, FTH1, REX1BD, IL1B, OBSL1,
KRT18, BGN, SELENBP1, QPCT, C3, CHST1, LOXL2, WFDC2, SPON2, DHRS2, MT1X, EPHX1, MPRIP, KRT14, TRIM28, TNNC2, MYL1, LAMA5, ACTN4, SLC25A13, OXA1L, NUCB1, MMP10, GPX2, CLU,
RTN1, GAS1, KRT19, KEAP1, DES, ADAMTS1, FLNC, SLC7A11, ID1, MMP7, SLCO3A1, PPP1R3C, DYNC1LI2, RBPJ, PRKCSH, TSPAN4, AOPEP, PPP1R14B, GAS6, ACADVL, TRIM29, FXYD5, SPRY2, RAP1GAP, SAMSN1,
PCNA, CFI, SLC39A8, PDLIM3, ABHD17A, MNAT1, GNA11, NUPR1, DOK5, C1S, PIP, RFTN1, SETBP1, NEFM, POLR2I, LMNA, POLR2E, RFXANK, SLC75A1, ZBED2, DCHS1, SLCO2B1, RYR1, STC1, CKM,
TIMP1, MYBPC2, S100A8, LRP4, BCAT2, MARCKSL1, CDH6, FKBP2, ATP5F1D, SNRNP70, SMTN, QPRT, IFITM3, SMAD7, CCL4, RAB8A, SKIC2, LYPD1, VEGFA, FNDC3B, TBCB, AGAP1, ALDH3A1, MEG3, TNNC1,
CXCL5, HLA-DQA1, RGS13, UCP2, FAM107A, GAREM1, SERPINE2, C1R, RGL1, FOSL2, PCP4, ENG, CH25H, TLE5, RYBP, PLXND1, TPI1, BRD4, MCM5, CX3CR1, PLEKHA5, MBL2, SCG5, CADM1, KCNK3,
ENO3, PCSK1, KIF5B, CPM, ZNF264, FMOD, STUB1, CBS, FBN2, SMPX, CXCL1, ELN, MYBPC1, FBXW12, ISLR, CCL20, RBPMS, PLAT, LTBP2, PEG10, SORBS2, BAMBI, FCGR2A, GPM6A

Decreased expression (250):
IARS2, CD36, CDCA4, PAK1, SELL, OPN3, CCP110, NFKBIE, LXN, RAD23B, ERAP2, CXCL13, IFIT1, EFEMP1, ATAD2, CRYBG1, SLC25A46, MYO1B, KLF10, AHNAK, LPXN, ADH1B, OAS2, PIP5K1B, FABP4,
STEAP1, TADA2A, CAPRIN1, ZNF589, SIRT3, TXNIP, F5, TRIM22, ME2, STK10, SQLE, LTA4H, GNAQ, TBL1XR1, CNOT8, OAS3, ANKS1B, BIRC3, HAL, ITPR1, KCTD12, SERTAD2, GNPTAB, SERPINB9, NFIB,
CANX, CEP68, COL15A1, COL5A2, FHL1, SEPTIN6, SRPX, TUBB2A, PNMA1, SORL1, RNF38, CRLF3, FBXW2, POSTN, VCAN, IFI44L, RAB25, RSAD2, MCL1, CLDN8, AP1S2, SLC1A1, TLK1, CMPK1, PPBP,
SEL1L, TJP2, CA4, MAT2B, SERPINA3, MRTFB, SET, B4GALT6, RGCC, CD48, IL1RN, IL6ST, CNIH4, SCP2, NUDT11, NCK1, ZFP36L2, ARL4A, UPF2, KIF18A, DCTN4, RASA4, HOXA10, TRAM1, CORO1C,
GDE1, PDGFC, XIC, LAMP3, CTSZ, OGA, KRCC1, TRIP12, S100A7, TMEM38B, MREG, STX3, SFRP1, ZBTB18, SRSF1, NPM1, CHIT1, RPS26, SPINK2, GM2A, DDHD2, AKR1C3, SNRK, EAF2, NRN1,
PF4, PPP3CB, ARL6IP1, CLMN, TBC1D9, EAPP, RMND5A, RHCG, C9orf40, RIPOR2, GCA, RIGI, IFIT5, DIAPH2, GEM, JADE3, MTARC2, NOTCH2, GDI2, PLCL2, HTATIP2, SFTPA2, FUBP1, GCH1, MXI1,
FZD6, IFIH1, ALDH5A1, IFI44, RNF11, INSIG1, RAB11FIP1, FGR, TSC22D3, TSNAX, PANK3, CARD8, ANKRD28, LTBP1, SPTSSA, CHPT1, TMT1A, RDH11, MRS2, PAQR3, ALDH9A1, AFF1, RB1, MS4A1, BMAL2,
FOXN3, STK39, MSMO1, TSPYL1, HILPDA, SRC, ACSL4, CHEK1, DHRS9, TMC5, VPS28, DHCR24, SLC6A14, LGALS2, CLDND1, PJA2, CALD1, ARHGAP15, NLRP2, SAMD9, DCP2, TBC1D31, ZNF267, MCTP1, CKS2,
PLS1, GULP1, SORD, ADGRE1, MARF1, HERC5, ARL6IP5, TMEM135, GPA33, FBXO28, MX1, TAOK3, BLTP2, CHD1, MATR3, RAB4A, OAS1, SEH1L, UBE2E3, PUM2, VNN1, FMO2, PPP3CA, PLEKHF2, NUDT21,
CLIP1, ATP5F1C, MEX3C, ABHD4, PSIP1, DCUN1D1, SCD, IL2RG, CHMP5, RCAN1, GTF2H2B, ECT2, HPRT1, PGD, NDC1, ASCL1, CAV2, IDH3A, CCR7, RPL39L, ZFAND5, PAK2, MS4A12, ERO1A, IDE

Set: PPFIA1
protein tyrosine phosphatase, receptor type, f polypeptide (PTPRF), interacting protein (liprin), alpha 1. The protein encoded by this gene is a member of the LAR protein-tyrosine phosphatase-interacting protein (liprin) family. Liprins interact with members of LAR family of transmembrane protein tyrosine phosphatases, which are known to be important for axon guidance and mammary gland development. This protein binds to the intracellular membrane-distal phosphatase domain of tyrosine phosphatase LAR, and appears to localize LAR to cell focal adhesions. This interaction may regulate the disassembly of focal adhesion and thus help orchestrate cell-matrix interactions. Alternatively spliced transcript variants encoding distinct isoforms have been described. [provided by RefSeq, Jul 2008] (NCBI Entrez Gene Database, 8500)
Link: https://ncbi.nlm.nih.gov/gene/8500
